Organism: Mus musculus
Source: Enrichr library Gene Perturbations from GEO
Set type: genes differentially expressed after knockdown, knockout, mutation or overexpression of the named gene
Resource: http://www.ncbi.nlm.nih.gov/geo/

Up-regulated or higher (284):
Tnfrsf9, BC021614, Rgs10, Elob, H4c3, Ubc, Snora44, Tubb5, H3c10, Brk1, Snord57, Lbh, H2-T23, Ccr8, Peds1, Tox, Rps27rt, H3c14, Scand1, H2bc23, Fyn, Gm2897, Ccl5, Crip1, Ptpn7,
Naip7, Snora52, Camk2d, Il21r, H3c11, Coro1b, Gstp1, Smim8, Dpysl2, Banf1, Gabarap, Prkacb, Cxcr3, H2bc14, Tnfrsf1b, Sp110, Gm3095, Atp6-ps, Rab1b, Slc25a11, Zfp36l1, Arl1, Gm3892, Gm10481, Stat1,
Uqcrh, Cd164, B2m, Arl6ip5, H2bc3, Lgals3bp, Trav4d-4, Ccnb2, Atp5if1, Bcl6, mt-Co2, Snord116, Cd81, Cox6b1, Zfp706, H3c2, Rpl23a, Syngr2, Izumo1r, H2ac21, Limd2, Itgal, Rnf43, H2ac23, Smpdl3a,
Coro1a, H2ac7, H2-Q6, Actg2, BC005685, H1f0, Rab8b, Irf1, Rbm3, Vps28, Hmgn2, Nabp2, Lsm3, Rn7sk, Cox7c-ps1, Tspan31, H2ac19, H3c3, Timp2, Gm12070, Stk17b, Penk, Vps25, Ifi27l2a, Ucp2,
Cotl1, Tank, Scamp3, Tapbp, Capg, Snord68, Snu13, Rhog, H2bc13, Gapdh, Cd4, Gm5796, Kcnn4, Fis1, Hif1a, Pdcd1, Actg1, Gm3893, Trav3-3, Gm10340, Cd37, H4c1, Slc14a1, Snord82, Sh3bgrl3,
Prkar1a, Snord32a, Gm3002, Myh9, Tuba1c, Gm3667, Ptp4a2, S100a11, Lgals1, Nherf1, Sting1, H4c2, Igsf23, Ldha, Tbl1xr1, Rps12, Snrk, HIST1H2AP, H2ac18, Hnrnpul1, Tnfrsf4, Tbc1d8, Taf9b, Trav7-4, Btg1,
Rln3, Snora3, Uba52, Inpp5b, Hadh, St8sia4, Scd2, Hdac1, Ptprcap, Ptprc, AY036118, Clic1, Cd82, H2bc9, Sesn3, Dynlrb1, Arhgap20, Snora61, Cd83, Bmyc, Lgals9, Thy1, Tle5, Ergic1, Rnaset2a,
Pfn1, Dbi, Mrpl52, Tespa1, Gltp, Sumo2, Lcp1, Ppia, H2ac10, Rn28s1, Maf, Ptprj, Clec2d, Rac2, Trp53, Nkg7, H2-L, Tspan13, Trbv1, Cd52, H3c8, Sema4d, Cd5, Cd6, Pmepa1,
Sash3, H3f3b, Cd3e, Agfg1, Atp5f1d, Ctsa, Gm6682, Lax1, Was, Lfng, Gm5797, Tma7, Casp4, Oaz1-ps, Rab37, Bin2, Gm5859, Glrx, Capza1, Hsbp1, Cap1, Gm10409, AI504432, Inpp5d, Csrp1,
Lck, Rps6ka1, Ppp2r1a, Trav12-2, Tmsb4x, Tmx2, Rel, Mir684-1, Rpl13a, Rnu2-10, Gm10406, Gm6981, Prr13, Twsg1, Cst7, Pcna, Lrrc32, Rbl2, Hspa5, Csnk2b, Dad1, H2bc7, Snord35a, H2ac15, Srgn,
H2-Q8, Cox6a1, Eeig1, H2-T22, Ubb-ps, Ubl5, Cox7b, H2-K1, Tigit, Snord49b, Trp53i11, Rps29, Arpc1b, Ifit1, Snord53, Tle3, AW112010, H4c9, Psenen, Gnai2, Sla, Sumo1, Itgb2, Lrp10, Rny3,
Rn18s, Myl12b, H3c6, 4930555G01Rik, Flna, Cd38, Gm5177, Dtx1, Uba1

Down-regulated or lower (316):
Aida, Scgb2b26, Tprg1l, Arid5b, Efr3a, Tpt1, Akap13, Icos, Macf1, Msl2, Gramd1a, Socs2, Gimap4, Ifi209, Pten, Nfatc3, Gdpd3, Rpl35a, Eif5, Txk, Rpl15, Gatad2b, Rpp38, Prg4, Fubp1,
Eif4a2, Slfn1, Atp11b, Rplp1, Mlxip, Tasor2, Rpl12, Ube2d2a, Rpl29, Iqgap2, Rps2, Gpr52, Il2rb, Peli1, Tmem64, Rnasel, Rps16-ps2, Gm5523, Aup1, Hipk2, Rpl21, Gm12191, Clk1, Arl5a, Prxl2a,
Ifi203, Coro2a, Scgb2b27, Rpl18a, Pip, Il2rg, Ift80, Bltp1, Trat1, Nono, Cse1l, Cnot4, Appbp2, Trgv2, Gbp7, Sidt1, Rpl36a, Fxyd5, Itga6, Tab2, Sod1, H2-Ob, Ikzf3, 4632427E13Rik, Myc,
Kdm6a, Dym, Selplg, Rasa3, Srsf3, Ripor2, Trgv6, Gbp2, Rexo2, Rbm39, Uck2, Ms4a4c, Atf7, Rps7, Ccr7, Dgka, Cd53, Klhl24, Pafah1b1, Hsp90aa1, Ifi213, Rhoa, Sfxn3, Selenop, Usp3,
Ssh2, Smchd1, Luc7l2, Cd69, Ogt, Lncpint, Ifi208, Cox18, Wasl, Rps26, Adgre5, Gm5148, Ube2q1, Ms4a6b, Tmem71, Huwe1, Gimap3, Irf2, Ifngr1, Rpl9, Aven, Gmfg, Cpt1a, Cldn25, Rpl23,
Rpl10, Cacybp, Gm8580, Nop56, Neb, Ndrg3, Fryl, Man1a, Cd47, St8sia6, Ssbp2, Phf20l1, Fyb1, Tmem254, Lcmt2, Cd7, Rpl5, Klhl6, Hnrnpa2b1, Add3, Dock11, Rab8a, Atp5f1b, Rps11, Rps3,
Rpl32l, Iars1, Rplp0, Mir505, Lclat1, Cblb, Atp2b1, Mucl2, Tra2b, Sfpq, Ppp3cb, Samhd1, Zfp281, Washc3, Mela, Txnip, Snrpb2, Sell, Snora23, Atp1b3, Phxr4, Kansl1, Stat4, Ddx5, Ms4a6c,
Ly6a, Satb1, Cytip, Smc4, Rpl27a, Gramd2b, Fam177a2, Rpl37, Papola, Eef2, Cmah, Gm4956, Rpl17, Ep300, Arhgap15, Akt3, Gvin-ps6, Laptm5, Bcl2, Sesn1, Prol1, Tent5c, Birc6, Pnet-ps, Psme2b,
Sinhcaf, Nsd3, Il2ra, Maml2, Rack1, Slamf6, Slc38a2, Rpl28, Ca6, Rps18, Pdlim1, Ly6c1, Rpl3, Alg3, Rnf38, Zfp992, Rpl10a, Smad4, Etfbkmt, Serinc3, Phc3, Dcaf12, Foxp1, Rps9, Smc6,
Rpl6, Eef1b2, Pdia4, Pcbp2, Npm1, Crlf3, Tuba1b, Rps6, Ets1, Psmb3, Gm10653, Gvin4, Rock1, Rab3ip, Rps15, Ahcyl2, Pecam1, Leprotl1, Pak2, Tpm4, Rpl18, Rere, Mtmr3, Rpl34-ps1, Mbnl3,
Gm14326, Resf1, Xist, Ascc3, Cxcr4, Eif2s3x, Hspa8, Eif4a1, Inpp4b, Cct2, Dock10, Prkx, Rps5, 9930111J21Rik2, Rapgef6, Rps20, Rasgrp2, 2610005L07Rik, Gpr83, Fam117b, Pik3r5, 9530009G21Rik, Pik3r1, Rpl8, Slc25a3,
Atf7ip, Il7r, Atp1b1, Wdr82, Tubgcp4, Rpl7, Atp5mc2, Rps4x, S1pr1, Kmt2c, Adamts6, Smg1, Nt5e, Gpi1, Elovl5, Itga4, Zfp36, Septin6, Tsc22d3, Rpl35, A130014H13Rik, Kmt2a, Srpk1, Tgtp1, Snord14d,
Rps14, Sf3b1, Ly6e, Sec24a, Eif3f, Casp8, Ms4a4b, Plp2, Vim, Pura, Srsf6, Lef1, Dapl1, Eef1a1, Prkcq, Akna

Gene set: Pten KO mouse GSE60057 sample 2316
Study: GSE60057
